Organism: Homo sapiens
Source: Harmonizome dataset LINCS L1000 CMAP CRISPR Knockout Consensus Signatures
Set type: gene perturbation
Association: gene-gene associations by differential expression of gene A following perturbation of gene B
Measurement: gene expression by L1000 assay

Increased expression (250):
CXCL14, TFPI2, CXCL12, FBXO11, TNNC1, ACTA1, KRT23, HERPUD1, MT1X, RRAGD, MT1HL1, SCGB2A2, MT1H, JCHAIN, SLC6A14, TYRP1, KLHL41, MT2A, SCGB1D2, PKIA, IGF2BP3, CRABP1, VNN1, MT1E, CRISP3,
NPTX2, IFI27, NSG1, MAT2A, HOMER1, PDLIM5, TUBB2B, KRT14, HSPA1A, GOLGA8A, CDKN1A, SLC7A1, PDZK1IP1, POU2AF1, PLK2, CDV3, PLIN2, FZD10, CRCT1, RHCG, CADM1, SPINK1, CHFR, PITX3, MYOT,
RPS4Y1, MT1G, SRPX, PELI1, AKAP12, CALML5, MMP7, KLK5, PHLDA1, MKNK2, MGLL, KRT16, HS2ST1, KRT15, FGFR1, ACSL1, GNAS, NID1, DNAJA3, PSMD4, ADGRL2, ACAA1, ARID4A, TTN, TUBA4A,
C1S, NAP1L1, MYL2, KLK10, LRRFIP1, OXTR, INAVA, EEF1A2, HERC5, GLS, LY75, TNNI1, IGF1R, TNNC2, CRYAB, ZFAND5, ISG15, SGK1, NAV2, ATP2A2, MX2, CLIC5, ANXA3, SCAF4, PLS3,
TFAP2C, CYP4B1, MT1F, MYH2, CKM, EIF5A, IRAK3, MYBPC1, SHCBP1, TAGLN, GPX3, BST2, MYH10, MFAP3L, DDX21, SCGB2A1, ACTC1, ENO3, CAPN3, STXBP2, TRIM22, TFPI, S100P, KLK8, RYR1,
NCOA3, MYL1, DSG1, UCP2, MYOZ2, PDLIM2, ADGRG6, ZNF281, SFRP1, INHBE, MPPED2, SLURP1, RAPGEF2, RAP2A, ADGRG2, SIK1, RTN2, IVL, WASHC4, MTF2, CSRP3, STK10, AKAP8, TACSTD2, DUSP4,
C1R, AZGP1, MT1M, ATP1B3, TMPRSS11E, CTSA, PPP1R3C, TLE4, EHD3, SLN, MX1, PPP2R3A, DCHS1, ANK2, NT5C2, TOR1A, CCNA2, HGF, DEFB4A, SOAT1, ALB, TNNI2, TNFRSF10B, TM4SF1, TNNT1,
HBEGF, SMAD3, ABCA12, CRISPLD2, FLRT3, FOLR1, PAPSS2, GULP1, PIK3CD, QPRT, ELF1, ADD3, ARHGEF7, XPNPEP1, TEX10, COCH, C7, TMX4, ALDOB, CELF1, SMPX, TPM3, LYPD3, SCNN1A, PKD1P1,
HELLS, COL14A1, FRMD4A, GAREM1, NDE1, QPCT, IFIT1, NBEAL2, KRT7, CELF2, RBMS1, GNG5, ALOX5, RND3, GPM6B, LY6D, ZMAT3, PCP4, KLK11, TEK, CFI, CDH2, KLK7, RFTN1, FAM120A,
ZNF750, BIRC3, TESC, GRAMD1C, HAL, RASA4, CRABP2, FOXO1, FKBP11, PLA1A, AMOTL2, SOBP, SLC2A10, CYB5R1, CRP, BMP7, ECHDC3, DMD, PLSCR3, SYNPO2L, S100A7, UCHL1, LAMC1, ZC2HC1A, POGLUT2

Decreased expression (250):
METRN, MAP7, CSTA, SPRED2, TGFBI, S100A8, HMGCS1, GLUL, SLC1A3, LYZ, H1-2, FASN, COG7, ST18, CD14, S100A9, CHKB, SNAP25, SLC5A6, TIMM22, XPO7, H2BC12, ENPP2, COG5, MS4A6A,
RGCC, ALOX5AP, LPAR1, LTF, RAB32, SDC2, FCGBP, STEAP1, IGFBP2, CXCL10, AKR1C3, RIN2, RNASE6, AGT, H2AC6, CNPY3, TSPAN1, TYROBP, IRF8, CCR2, ELP5, CD2, PTK2, TREM2, ENO2,
ITGAE, EMP3, GCLC, ALDOC, KLRK1, FIS1, MYRF, ITGB2, ADH5, SAR1B, TG, HNRNPL, KYNU, TMEM14B, CKS1B, LIMA1, HBB, SPON1, RRAGA, VSNL1, ADORA2B, SLC25A1, PLEK2, DHCR7, CASP1,
RCAN2, PLAU, GET1, EVI2A, SMYD3, TRIP6, EHF, RGS10, ZNF395, GFAP, LMO3, MAP1A, SERPINB6, ACOX2, NKX3-1, FPR3, HNMT, NMB, NQO1, PSMD10, MNDA, SHTN1, ZNF652, GPR183, CD8A,
ACACA, RNASE1, CD99, FUCA1, SCRG1, CNTNAP2, MAOA, FCER1G, SLA, CDC20, NDUFB6, RHOA, MRPL48, RNH1, CTSS, CD1C, SPARCL1, ERMP1, LSM3, SELENBP1, CRLF1, PLA2G2A, MEA1, NRGN, EPS8,
ATG5, LST1, CA9, HPGDS, ADAM28, RNF141, ALDH3A1, NME4, CCNB1IP1, MMP1, RHOH, COMMD10, FAM13A, CRKL, PMP22, RAPSN, CTNNB1, XCL1, PIP, GUCY1B1, ODC1, CETN2, CCR5, TGM2, SLC12A2,
YWHAH, CENPX, DPM3, SLC7A11, OGFOD3, LDOC1, TMEM126B, IDO1, SNCAIP, DLEU1, WDR70, LYRM4, AGR2, COL4A5, STT3A, GPX2, GSTO1, COL4A6, NOX1, FOXA2, PEX7, SLC22A4, SDHAF3, FZD5, CX3CR1,
LOX, PEA15, S100A2, HBD, KCNMB1, CLCA1, MUC4, HSD11B1, RUVBL2, TRIM16, FRS2, SCD, RAB23, PCK1, GPRC5C, BUD23, SORD, ADAMTS1, CA11, CST7, ADAMTS5, CIAO3, CXCL9, NUP155, REEP5,
KLHDC3, FGL2, KLHDC2, GLUD2, PGD, BAG1, SQLE, CST3, ENPP1, SAT1, IFI30, CLEC5A, FGFR3, SIDT1, CXCL8, TLR4, HOXB2, CYBRD1, GZMH, PDLIM1, COMMD3, STOML2, UAP1, ELN, LGALS13,
ADAM15, MSMO1, FCER1A, PTPRO, CA8, DHPS, RANBP1, SERPINI1, PRPS1, PLAAT4, DCTN6, CD320, SF3B5, KLHL26, KMO, NFE2L2, ARHGAP22, TPGS2, ECI2, PTPRD, METTL5, CLN5, NFYA, MKNK1, CD84

Set: CAMP
cathelicidin antimicrobial peptide. This gene encodes a member of an antimicrobial peptide family, characterized by a highly conserved N-terminal signal peptide containing a cathelin domain and a structurally variable cationic antimicrobial peptide, which is produced by extracellular proteolysis from the C-terminus. In addition to its antibacterial, antifungal, and antiviral activities, the encoded protein functions in cell chemotaxis, immune mediator induction, and inflammatory response regulation. [provided by RefSeq, Sep 2014] (NCBI Entrez Gene Database, 820)
Link: https://ncbi.nlm.nih.gov/gene/820
